Organism: Homo sapiens
Source: Harmonizome dataset NIBR DRUG-seq U2OS MoA Box Gene Expression Profiles
Set type: drug perturbation
Association: gene-drug perturbation associations by differential expression of gene following drug perturbation
Measurement: gene expression by RNA-seq

Increased expression (167):
EIF4EBP1, FTL, P4HB, SLC1A5, FTH1, SLC3A2, ATF4, PYCR1, SEC61A1, MYDGF, CHAC1, RPL37A, DDIT4, PHGDH, RABAC1, UPP1, TRIB3, TXNRD1, PPIB, SQSTM1, SERPINE1, NUPR1, SDF2L1, RRP9, TRIM16,
CALR, MRPL13, PCK2, XBP1, HMOX1, MDK, DDOST, LY6E, SSR2, UBL4A, GDF15, AKR1C1, PDIA4, CLU, SERPINH1, FKBP9, SLC48A1, ASS1, IRAK1, ABHD14B, AUP1, MFGE8, SCAMP3, RPL8, SERP1,
BLVRB, SLC52A2, SHMT2, RPN1, YDJC, LARP6, RPL18, KRT34, FKBP2, CST3, CNPY3, RPS2, IMP4, ITGB5, SLC7A5, HAX1, RPS3, ABHD4, CLPTM1, RACK1, ST6GALNAC4, MOGS, VGF, TMED9, AKR1C2,
CEBPB, SELENOM, SSR4, HMGA1, EIF3C, SFTPA2, GRINA, ECI1, GMPPA, AMPD2, NOP53, HSP90B1, YIF1A, SRMS, NME1-NME2, LONP1, ANKRD11, CHPF, AKR1A1, SESN2, SIGMAR1, SLC12A9, HM13, CUEDC2, RPL18A,
FAAP20, GRN, BCAP31, LGALS3BP, CCDC85B, ATP6V0B, PDIA6, MAF1, COMT, SURF4, AMIGO2, SYTL1, UBXN6, DOK7, FBXO17, TIMM44, SLC1A4, MICOS13, PHC2, FAM234A, NPY1R, OAF, HSPA5, SYNGR2, HERPUD1,
GPT2, PIGT, CD320, PLOD1, RPS18, SLC7A11, TMED3, MZT2B, TSPO, JOSD2, MMAB, ZDHHC24, HINT2, CARM1, PSMG3, EEF1D, MYL6, PCSK1N, CYB561, LRP10, CCND2, DGAT1, CDPF1, LMAN2, GAPDH,
JUND, ALKBH7, P3H1, MAP2K2, APLP2, CTSD, MPST, PIEZO1, HLA-B, CARD19, AP1S1, RPS19BP1, PLK3, LMNA, TSPAN4, ERP29, PAXX

Decreased expression (163):
DHRS2, RRM2, TPM1, JPT1, STMN1, PPP1CC, YWHAQ, BMP4, CXCL14, DYNLL1, XRCC6, BIRC5, ID1, ANXA2, TMSB4X, TUBB4B, TUBB2A, EDN2, EIF4G2, CNN3, DCTN2, CALM2, CDC42, MAPK1IP1L, POLR2L,
LAMTOR5, NDN, KRT17, WNT11, COPS9, PGK1, SRSF3, YTHDF1, KRT75, UBE2E3, MAGED1, SRSF2, TYMS, TPI1, DNAJC8, RAN, TUBA1B, TGFBI, MAB21L4, MAGEA1, CSE1L, CLTA, PRDX3, ATP5F1E, RPS20,
CDC42EP3, SUMO2, CDKN3, RPS23, GLS2, HNRNPD, SAP130, S100A10, IVNS1ABP, EID1, SRP14, NFKBIA, APOBEC3B, RPL23A, HIF1A, UQCR10, ARL6IP1, HNRNPAB, LRRN1, ACTG1, HMGB2, TCP1, ATP5PF, SMIM29, RNF11,
CDCA2, CRYAB, NDUFS2, UQCRQ, CEP55, DNAJA1, SNRNP25, TFDP1, PPIA, KTN1, SATB2, DEF8, DBI, ZWINT, CCT5, FEN1, PHLDA1, ATP5MC1, SF3B6, C17orf75, MTCH1, MRPL33, KIF4A, TUBB6, SNRPG,
MED28, EIF4A3, TUBA1C, SH3BP5, HNRNPC, STRN, PCLAF, PSMD2, DSN1, UBR7, VBP1, EIF4E, SEPTIN11, NUCKS1, BLOC1S6, TAGLN, SUB1, DHX40, CCT2, PRAME, TPST2, OLA1, RINT1, CYCS, GSN,
RHOA, GNB5, TBC1D7, RNPS1, PLK2, DHRS1, LDHA, RPS27A, ERH, ADAM19, RPS12, SMCHD1, COX6C, MELK, SPAG5, PTTG1, XPO1, TUBB4A, NPM1, TSG101, EIF4A2, RPS29, KHDRBS1, SELENOK, HDAC2,
LIMS1, DEPP1, KNSTRN, TOP2A, RAD51C, RPS27L, TM4SF1, ITGAE, DDX5, ANP32A, TRMT5, DCTN3, TIMM8B

Gene list: AA-79-SX47_10uM
Dose=10uM, 4-[[4-(4-Chlorophenyl)-2-thiazolyl]amino]phenol, Apoptosis Inducers;Sphingosine Kinase Inhibitors targeting VCP, DEGS1, SPHK1, SPHK2 (Novartis, 753704)
Link: https://pubchem.ncbi.nlm.nih.gov/compound/753704
